Set: AURKB knockdown 96h A375
Species: Homo sapiens
Database: Enrichr library L1000 Kinase and GPCR Perturbations
Set type: genes differentially expressed after knockdown, knockout, mutation or overexpression of the named gene
Resource: https://clue.io/

Up-regulated or higher (300):
WSCD2, ETV7, VHL, VAMP2, ELOA2, ETHE1, PPIL6, ENTPD2, GRIN2C, MGAT3, HOXD9, MTMR8, NEU2, IFT140, NTN3, CEP104, ARHGEF11, LFNG, HCRTR1, LRRC14, BMP8A, NPAS1, C5AR2, GABRA6, TBX5,
CASP10, BRF1, KSR1, LIM2, NPEPPS, MR1, ANKMY1, TECTA, SNTB1, MYT1, SAGE1, S100A6, PLEKHH3, TCP10L3, H6PD, ADAM30, ZFTRAF1, AVPR1A, MYO15A, WNT8B, LMF1, ZNF446, SLC26A1, ZFYVE9, KCTD2,
TUBB7P, FRMD1, IQSEC2, P2RX6, POMC, HAND2, VSX1, GNAO1, TMEM94, NUDT7, LYPLA2, LIMK1, SPSB3, ZNF696, TTLL3, RECQL5, SMAD6, JAK3, FOXD2, TAFAZZIN, KCNQ4, NIPAL3, WDTC1, MASP1, WNT2B,
RPL37, MC2R, FLJ11710, KRT9, IGHG1, EXOC7, DMWD, RUNX2, GRIK2, PPY2P, FOXO4, SLC12A9, EPHB3, PTGS2, ASPHD1, ART1, CHRNA4, TRIM62, DRD3, AVP, NIN, BBS9, RBMXL2, RNF19B, CRHR1,
OPRD1, CNPPD1, TCL6, MAPK4, SEMA4F, CFL1, FETUB, RAP1GAP, CHRNE, EVX1, CDKN2B, DLX4, IGH, SIGLEC8, TNXB, GPR162, SARDH, TNK2, SCUBE3, TAAR5, TNK1, B9D2, TAPBP, TBC1D29P, DNAJC4,
NXPH3, CELF3, GH2, VPS9D1, DMPK, FAM3A, CABP2, GPT, TMUB2, TSHB, USP22, BOK, HTR6, SLC48A1, PSD, LPCAT4, ARHGEF38, VENTXP1, PTAFR, TREH, PRICKLE3, FBXO24, TRPM8, MGAT5, MEF2D,
GPRIN2, ETV2, TSGA10, GPR135, PHLDB1, OR2H2, ASIC4, ZIC4, INHA, GABARAPL3, MTOR, MYO7B, MED25, PRDM8, CLDN9, B3GALT5, ERC2-IT1, OR2F1, SLC1A6, ZNF821, PIGQ, GPR68, KIR3DL1, CNR2, LYPLA2P1,
STK38, PHKG2, TPMT, SERGEF, SPTBN4, LDHB, NCOR2, ZBP1, DALRD3, CPLANE2, SIX5, GNAT1, ADAMTSL2, SEMA3D, PDE1C, KCNK13, PTGDR, ARHGAP1, DELE1, HCRT, SLC18A3, IL17A, IL1RN, PCDHA5, GPR132,
HTR4, MC1R, IL1B, PRDM9, HTR1A, ABCD1, PLD2, CTIF, NR5A1, PPFIA3, ZNF771, SPAG7, PRRG2, S100A5, FOXL1, SH2D3A, DOC2B, MRM1, FER1L4, IL9R, B3GALT1, PPARD, CADM4, GHRHR, SLC2A11,
DDOST, CACNG4, UCP3, CACNA1F, AKAP5, CUL7, RNPEPL1, KCND3, PKD1L1-AS1, MZF1, RPS15, PSEN2, KIR2DL3, C13ORF41, IL12RB2, DRD2, PEX16, GNPTAB, PCDHGB5, C6orf47, NAGLU, CRTC1, GPR153, SHANK1, MYO7A,
TUBG2, RHBDF2, HEYL, PSG7, P4HTM, CFAP43, SYF2, HTR7P1, DIO3, LOC100294145, DNAAF8, SLC6A7, GHR, B3GAT3, SYT5, AGAP2, TRGV5, KCNJ5, LBX1, LHX1, SRCAP, ZFHX2, MSI1, FNDC8, MADD,
METTL25B, SLC22A13, VDR, ZNF358, SKIC3, TINAGL1, FAM110D, IDUA, CCT8L2, COL11A1, CFTR, SLC22A17, GPATCH4, DOCK5, CDX2, ATXN2L, GHSR, ZNF205-AS1, LRRN2, KIAA1654, RABEP2, TTC22, GDI1, FOXB1, TRPC5

Down-regulated or lower (300):
CCIN, RRP7A, KANSL3, TAS2R4, LOC157562, ELP6, PPP1R2C, POLQ, MRPS18C, NCAPH2, NSUN7, INPP5B, RPS24, CCNT2, TRMO, GMEB2, DCAF1, LDHAL6B, ATAD5, PHF24, LOC100287483, DGUOK, GCFC2, VPS13A, NPVF,
UBC, KATNA1, GPR50, CUL2, DSCC1, PRR3, AGTPBP1, SETMAR, NECAB2, SMIM8, IGHMBP2, CALM2, CHMP4A, NUP54, RAD54B, SPINT3, PAXBP1, DPY19L1P1, PEX3, PSME3IP1, ACOT8, ANGEL2, RPS3A, ARID3B, MAPKAPK5-AS1,
PTCD3, MCPH1, TSR1, RASGRF1, PRMT7, DIDO1, TAF5, SIRT5, PARPBP, COX10, GRK2, MATN1, NOL12, BRIP1, NOL10, EYA3, LARP7, CSTF1, NEURL1, ORC3, PDS5B, SUZ12, TUB, GLRX3, TAS2R16,
RPL9, VPS26A, SCN10A, POLR2D, MAP2K4, QTRT2, SBNO1, HNRNPD, CHAT, NUP93, ZMYM1, ARMC8, TOP3A, UNC5C, CPNE6, ZZEF1, PADI4, ERP44, RPS15A, RFX3, TRAPPC10, ZNF142, AURKB, DDX46, SUPT20H,
APC, NEDD8, CEP72, BUB1, DTNB, KRTAP1-3, TAL1, TXNDC9, TRMT2A, KDM4D, NUP50, KALRN, QPCTL, IFNA10, NUP88, RAD54L, NR2C2, GOSR1, ALMS1, RPLP0, SPAM1, GNL3L, ALDH6A1, LCMT2, RPL27,
EDRF1, NFX1, RNF8, DGCR5, EXOSC2, PLK4, ANGPT4, ST8SIA3, DRG1, DISC1, MPHOSPH6, KLF12, DLGAP1, RREB1, KCNAB3, RFPL3S, USP39, RFC1, MRPL22, TAS2R14, FSHR, EPS15L1, SUV39H2, DCLRE1B, TGIF2,
SART3, PSMG1, LINC00837, HCN4, SKA1, ZFR2, THTPA, UBE3A, LIMD1, CCL16, INTS7, RPS10, TRAIP, LIN7A, NLE1, TNNI3K, KIF22, GRIN2A, CINP, RPL24, MRPS16, MTNR1A, DCAF15, GEMIN7, EPB41,
MBL1P, PTCD2, SUPT16H, POLD3, CRHR2, ASIP, RNASEH2B, MAT2A, RGSL1, RPIA, CHAF1A, GABRG3, ZNF257, MLLT10, ADAM22, C9orf40, ZCCHC4, FAM224A, TSBP1, KLHL25, NUP188, FASTKD2, DMC1, MAGEB4, VPS54,
NRF1, TAS2R7, COPS8, RPS27, SCAI, MEPE, TPRKB, NCBP1, SAP130, LRRC40, FANCA, CBL, ADAM18, NFATC1, FARS2, CTCF, F2RL3, PCIF1, ZSWIM1, ZNF208, SMARCC1, LIPT1, ABRAXAS2, EPB41L5, OPRM1,
CCDC177, SCAND2P, RBMY2FP, WAPL, GAS8-AS1, TCP1, SNRPA1, OR11A1, OR1G1, RPS12, WDHD1, LINC01587, CHN1, TBR1, RGS12, PAPPA2, FAM76A, CDT1, RPS4X, RCVRN, FAM234B, PSME4, CTAGE1, RPS29, MED31,
CUL3, ANKRD26, TIMM50, CPSF6, GNL3LP1, RNF185, GRIA4, FBXW2, TRPC3, AFF2, MAP7D3, ACSM1, MED27, RBM12, OR2B6, PIK3R4, CRYBB2P1, HCG4B, GLRA2, TNFSF11, BLTP3B, RPA4, GOLGA6A, ROS1, PSG11,
THOC5, RORB, GATB, RPSA, NSD3, DDX28, SIVA1, QRICH1, ATP6V0A2, TESPA1, SLC30A3, UBOX5, RNF32, MCF2, BRCA2, GPX5, CDH4, PSMD11, EPM2A, VPS53, PHEX, PSMB1, S1PR2, ACVR1B, RIF1
